CRCGN015_MCF10A.TP53.M_24H:O07
Homo sapiens, Harmonizome dataset Carcinogenome Chemical Perturbation Carcinogenicity Signatures

indometacin 99.61 um perturbation at 24 h in MCF10A.TP53.M (Carcinogenome)

Set type: small molecule perturbation
Association: gene-small molecule perturbation associations by differential expression of gene following small molecule perturbation
Measurement: gene expression by L1000 assay

Increased expression (1000):
FBXL12, PCK2, INTS3, FOS, RALA, PYCR1, DFFA, CHAC1, MSRA, DNMT3A, CIAO3, GLRX, MTHFD2, SARS1, GPATCH2L, NOL3, ITFG1, TRIB1, YTHDF1, ST3GAL5, LOC102724560, KCNMB4, THBS3, PAF1, GRB7,
PIK3CA, STX4, FCHO1, NGRN, TBC1D31, SMIM40, ASNS, TENT4A, H2BC21, CADM1, TERT, ARMCX4, PLA2G4A, TGFB3, MACO1, SLC6A9, PHC1, EPHB1, FUT1, FZD1, FSD1, POLR3C, CLDN14, BRINP1, ANGPTL2,
CACNA2D1, DIPK1A, RGCC, ZIC3, GSDMB, RHCE, IFNAR1, NOTCH4, PROZ, PFKFB3, RBM41, LOXL1, RING1, TAF4B, CARS1, MAP3K20, SLC1A5, TRIM13, GRIN2A, IL1B, ALAS1, SCN2A, FAABTP, TM6SF1, TESK1,
GDPD3, SPIN2A, SORCS3, GMEB2, TRPC4, ABCF1, KRT83, PHGDH, TRAPPC6A, SOX2, RAB21, CHST4, GTPBP2, AIPL1, ZNF155, SARM1, IL15RA, CYRIA, PPP1R13B, RAB33A, SHMT2, PPOX, FRMPD4, THEMIS2, CHKB,
RASA2, PDE8B, CPE, MYO16, CACNA1C, ZNF208, CAMTA2, IFNA7, UNC13A, PHKG2, TAS2R1, SNX13, RGL2, SCGB2A2, ICAM1, TIMP2, KCNK3, MYL9, ARG2, KCNJ6, OSBPL2, NOX4, DHX16, ATF4, FGFR4,
RTN2, NTNG2, ZFP69B, ADGRG1, ICAM5, ANGPTL8, KIF21B, DNAJC17, INPP5B, ADAMTS5, IL1RAPL2, GRM6, RFNG, NIT1, CCL7, INHBE, KERA, AGTR2, DGKI, GABRA3, AICDA, GFOD1, ZNF550, LIN37, SLC7A9,
SLC17A7, TRPC6, C3AR1, ZNF682, UCMA, PLCL1, LINC02854, CX3CL1, ZNF273, FGF20, KLF11, YIPF3, ZNF440, INA, CNPY3-GNMT, SCN3A, LY6H, SUPV3L1, BACH2, TSPO2, VEGFA, TRIM10, LYPLA1-TCEA1, NFATC4, UBE2Q1,
RAP1GAP, DCAF4, KLHL9, KCNB1, SLC7A4, CYB5R5, PLEKHO1, KIR3DL1, ERV3-1-ZNF117, CMKLR2, KMO, GID4, CDIP1, TMEM35A, BICDL1, CAMK1D, OR2C1, RFXAP, PRDM14, ADAM9, LOC102724652, NDST2, TAGLN3, CCRL2, RARS1,
PLPPR1, E4F1, ATF3, SLCO4A1, ARMCX5-GPRASP2, MANBA, SEZ6L2, PDE6H, SNAP29, MIMS2, HSPB3, BRD9, ZNF34, HTRA1, CCR9, CYP19A1, EPB41L5, SOX5, ENPEP, GFM1, CTAG2, RNF17, NOS1AP, PRMT8, H2BC3,
INHBB, LRRK1, DNAH2, TRIM49D2, IFNW1, NSUN5, ZNF345, MGAM2, DDX19B, SLC5A2, RNF186, IDO1, CCDC85B, SSTR4, CD200R1, GNGT2, ACTG2, ACVRL1, TACR3, USH2A, RAI14, INHBA, AMT, TCP11, CDK14,
TREH, ADCYAP1, KCNA1, NEUROD1, PRKG1, KIRREL1, STXBP5L, BYSL, RIPK1, GYPE, RASL10A, METTL25B, PSAT1, FGF5, TRHDE, OR10H3, SPINK4, UNC5B, FST, IFNA16, KALRN, PMAIP1, SCARF1, F2RL2, CRMP1,
WDR46, HESX1, TF, SCN9A, RASL11B, STBD1, ZNF423, AP3B2, THRB, KRTAP1-1, RHBDL1, SAGE1, ARRB2, SCN8A, GEMIN8, ARID5B, GABBR2, CLEC5A, KHDRBS2, ACAN, TBXA2R, TNFRSF11B, ARID5A, OR12D3, PPP2R3B,
STK10, TRIB3, ZNF675, ZNF250, MMP27, SULF1, ZNF471, SEMA5A, TBR1, TAAR5, LAP3, SOX3, ZNF232, G0S2, GPR153, FKBPL, GUCY2F, LAMB4, FEZF2, DCC, PTGDR2, GCNT4, PTK2B, TEX15, CCDC177,
PCDHA9, FAM246A, CHD6, VN1R1, H2AP, IFNA21, ECH1, FZD10, PTPN4, STARD5, MPC2, SLC2A11, CYP17A1, FGF12, NR1H4, CSHL1, PRSS16, KCNN3, TBCEL, DGKA, EMILIN2, STAG3, NHERF2, CDK5RAP3, AHSP,
RNF125, AIRIM, ZNF154, CDK3, RUSC2, LOC122526780, TAAR2, S100A1, CEBPG, POLI, ARL4C, COL8A2, A4GNT, SLC2A4, IL4R, TRIM39-RPP21, REG1A, CD86, WASHC5, ADAMTS12, PPP1R14D, DIPK2B, PARM1, CABP1, TAS2R10,
MARCHF2, GSE1, PLCXD1, RPS6KA6, LPAR4, IFRD1, LILRB5, CPT2, CRISP2, SEMA3E, UBE2L6, ADAP2, MAPK8, PSORS1C1, ADAMTS20, BAMBI, TOP3B, AARS1, TES, PLA2G2F, GDPD5, PDZK1IP1, NHLRC1, GNG4, KCTD15,
ADCY2, ADGRB2, PDHA2, MORC2, RHD, HLX, ADAMTS6, PRH1-TAS2R14, MMP7, TACR2, OR7E24, KCNH2, MAU2, SCG3, MEGF6, DNAJC28, GREM1, ALDOB, FOXH1, SPRED2, MXRA5, EIF4EBP1, PSG5, CDH9, ZNF239,
ZNF93, PXDC1, LUZP4, ACTL8, DEFA4, UTF1, PTPRF, ZKSCAN8, SHC3, MUS81, SERPINE1, WHR1, CDKL1, C5AR1, SLC8A2, R3HCC1L, CAPN9, ONECUT1, THPO, NABP1, EGF, NALF1, BHMT2, ZNF81, CAMK2N1,
CCL16, ZNF362, GPR32, HBD, SMIM5, KRT23, MMP2, MMP13, PTPN7, IFT27, TMEM8B, ZNF221, FLNC, WARS1, INSM1, OCM2, MC4R, PCDH12, ZNF257, GNB3, STON1, HYOU1, SYT13, JOSD1, TDRD12,
SPATA6L, SLC4A8, AZGP1, DENND2D, NSUN7, RGS16, GRM5, CHN1, NMBR, SLC6A5, CXXC4, IMPG2, RABEP1, ALOX5, SCGB1D2, APOL5, MNT, MMP15, SLITRK2, DSCC1, FSHR, MEP1B, HECW1, CERK, KNTC1,
SRD5A2, PRKAA2, COL9A1, ARHGEF38, GPER1, DOT1L, SYNDIG1, PPWD1, H1-5, RUNDC3A, MLNR, ST8SIA3, NXPH3, RASAL1, ZNG1A, SEZ6L, DOC2B, NIPSNAP3B, INPP5J, FAAP24, ANKH, TANC2, PPM1E, MTERF4, CD2BP2,
POU5F1, TNN, GARRE1, MARS1, DENND4B, ALAS2, CALCR, FGF14, H2AC6, TRHR, MTNAP1, GRK3, ANKRD44, SPSB1, ZNF80, ADGRL4, PCGF1, GALR1, DRD1, PSG3, FAM76A, RMC1, ASIC1, OSGIN1, KATNIP,
HRK, CA5B, DUSP21, PROP1, ZFYVE26, PALM, HMGA2, GSTA1, KLHDC2, ZFTA, CRB1, ELAC1, TMEM74B, B3GNT3, UGDH, UBQLN3, CRYZL1, EIF2B4, ABCD1, TEX13A, PHF14, GPRC5D, MILR1, B3GALT1, OR2J2,
AMELX, NHLH1, LAIR1, PIK3R5, JPH3, PRKX, EIF3G, SLC1A4, MOCS1, CNNM1, RFX3, SLC16A10, VTCN1, FGF22, TRIM15, BLNK, PKDREJ, SH2B3, GJA3, CAB39L, CPTP, ZNF235, MC5R, RHAG, TAS2R16,
ATOSB, ZKSCAN4, GPR75, THY1, CHRM5, ZNF749, GNGT1, NXPH4, PODNL1, BTBD8, GDAP1, TIGD6, RAD21L1, CHST1, CARD14, DPYS, GAREM1, IFT54, SLC6A16, SLC25A30, MTSS2, GDI1, SCAMP5, IL37, CES2,
OR1A2, HCK, ARHGEF16, CD72, LOC107985101, ZNF85, SLAMF8, TREML2, PTPN1, ACR, CA10, HHLA1, AMIGO2, GSTM4, ATP2A3, DERL1, KRT32, ACTL6B, USP29, KIR2DL4, NCR2, RAVER2, CATSPERB, TSHR, AKR1C4,
WBP4, ITGA1, H2BC17, AFAP1, STMN3, CD83, NCR3, CSH2, ADAMTS2, NOTCH1, IFNA5, OR1E1, SLC34A1, HHIPL2, KRT86, FLT1, TRMT9B, C5, CNKSR2, LGI2, IFNA8, FSCN2, TAL1, MBTD1, MRPL37,
STRN, MMP12, ZNF839, RPRM, EPS8L3, LOC102725023, GPR85, CHRM2, PPP4R4, NPRL2, CPSF7, RUNX1T1, ZNF407, OPCML, DDX4, PRDM9, TRPV6, CCPG1, VAV1, HOXC5, LEP, NPVF, AP4E1, CRYBB1, GPR50,
BUB1B, CYP27B1, CD1B, IFNA1, CYP11B1, CRISP3, EPHA3, TM4SF5, KCNMB1, UBA1, ZFYVE9, IFNA2, SDC2, BTC, KRTAP2-3, SYNPO2, E2F5, CNTNAP3B, RORC, SPINT4, CHRNB3, COLEC10, TNR, NAB2, GJA9,
RRAGB, BCO1, ADGRG3, SH3GL2, PTPRU, ERMAP, TRPV5, NR5A1, KCND1, SLC30A4, CSF1R, KIF26B, OR2B2, HOXD12, MMP9, MAPK12, HRH4, CNN1, CTSF, FFAR3, AQP7, DOK5, HCN4, GNG11, KLHL18,
CABP5, ZEB1, C1QL1, ESM1, KLRF1, HID1, EPB42, ZNF710, ZNF253, MYO3A, SH2D3C, TMOD2, DIRAS2, GPLD1, CPLX3, POLR1E, CISH, CNTN5, ADRA2B, LGALS13, NTF3, ZNF821, SLC4A5, TEX12, DDX25,
TMEM143, CBLN1, ZBTB17, TREM2, PSG6, SPATA1, PVRIG, POLD4, CAMSAP2, OFD1, ADAM22, PCK1, IAPP, HTR3B, SH2D3A, MSH4, GCM2, VENTX, OR10J1, ARHGAP28, ISG20, OTUD7B, USP53, GNRHR, ELOA2,
ZNF835, NPTX2, SOCS2, SHISAL1, SPATA7, SIRT7, GABRG3, LCOR, ELL3, NHLH2, TAS2R9, CA7, DAB2, KLRC4, TOPBP1, ASS1, CYP21A2, SLC6A3, TRIM49B, CXCL11, FGF4, GRM7, ARHGAP4, CLIC2, MMP24,
NALF2, LINC02210-CRHR1, GBA1, NRDE2, SLC25A28, CCL15, HABP2, SDC3, GPR176, SP4, COQ8B, TBX5, PATJ, NUPR1, FGFR2, COL19A1, AP1M2, DCAF1, KLF8, ZNF33B, OR2H1, TLN2, RNF44, IL21R, AKAP4,
DCAF13, PMFBP1, TFDP2, NCR1, GDAP2, SLC5A4, ADAM11, KCNC4, CUL7, NEUROD2, SOX1, IPO13, ZXDA, CCDC102B, SYN1, PARP11, PCDHGB5, NOPCHAP1, ARHGAP9, SHC1, TWIST1, PTGS2, CILK1, ZBTB3, KIR2DS2,
PCDHGA1, GRIA1, POU6F2, PPP6R2, TBC1D30, ZNF549, CCDC15, PREX2, AIFM2, TAF1B, ZBTB44, UGT1A8, DOK7, EFR3B, SMR3A, FAM135A, TRANK1, PTPRT, CP, B3GALT2, CYBB, PYHIN1, RGS18, NELL2, BDKRB2,
BET1L, ZFPM2, CAPN11, TOR3A, SWAP70, B3GALT4, SSX1, FABP3, CMA1, LOC124907837, USP27X, BPHL, PDE4A, WDR13, IRF1, KIF24, CPLANE2, FGG, ROGDI, RORB, ZRSR2, CHD1L, DPYSL3, PTH1R, PDE4B,
ITGB1BP2, RIN2, PKD2L2, P2RY4, PLCH1, GLRA3, TAS2R3, ZBTB48, EMX1, NDUFAF5, LRRC8D, SPSB3, ATXN10, UPK2, ZXDB, NXF3, PDE12, SPACA1, IQSEC2, OR2W1, TULP2, PRKAB1, TRIP11, IL12RB1, DYNC2H1,
NEU3, HSD3B2, CBX8, FETUB, CCNA1, HBQ1, KCNS3, BRSK2, SH2B2, RAB26, BMP4, CD79B, DCSTAMP, FRMD1, EGLN3, DRP2, IFT74, SIGLEC6, CUTA, IGSF6, CEP41, CDH6, SLC22A2, ANO2, ITGB2,
PDE6C, GHRH, ALDH1L1, MRNIP, ZNF589, ATG16L1, H2BC15, RIPK2, OR7C2, GBP1, GPR63, PPARGC1B, CYP2C19, SLC5A12, PARP6, NEBL, LUC7L, CREB3L4, FSHB, APEX2, PCDHGA9, PDE1B, TNFSF11, IL26, LRCH1

Decreased expression (921):
CYCS, NFKBIA, CD81, ANXA2, UQCR10, FABP5, ANKRD10, CCNA2, OXA1L, KIF14, G3BP1, THAP11, STMN1, TCTA, PSMG1, CCNB2, TCERG1, SACM1L, INPP4B, IARS2, S100A4, CLTC, ATP5MC3, CASC3, CTNNAL1,
DCK, CDK4, BAG3, CTR9, NPC2, MGST2, KIF20A, CD320, HEATR1, CDK1, IGFBP7, TGFBR2, NPR2, CKAP5, UBE2C, TMEM109, LBR, HDAC2, ANXA7, CBX3, PARP1, NDUFA3, PUF60, FASTKD5, KRT10,
GRSF1, UBP1, HOXA5, MRPL3, COX5A, WDR12, SPRR2B, POLE2, AURKA, ADI1, UBE2E1, ZDHHC6, ARL6IP5, NUP43, GET1, TOP2A, GLB1, SEMA4D, CRYZ, ARL6IP1, NDUFA1, SSNA1, MRPS7, PDCD6IP, SESN1,
RBM14-RBM4, SLIRP, ATP1B3, TSC22D4, GTF2E2, GTPBP8, ARL5A, DEXI, CHPT1, PCMT1, TACC3, HIGD1A, PPIC, RTRAF, ZDHHC24, NUP85, CAB39, VDAC3, CKS2, MRPL12, ABCE1, MRPS33, JPT1, SPRR1B, BST2,
SRSF9, TMEM50A, PHF2, RAB5IF, SPRR1A, CDK7, ENDOG, PTDSS1, HSPB1, PSMD10, ELAVL1, TOMM34, ASCC3, RAB11A, C1QBP, TUBB6, NDUFA8, UBE2S, CHUK, DLGAP5, PRCP, ATP5F1B, TATDN2, SYNE2, EZH2,
TSPYL1, PARP2, PPARG, SERPINB3, GLOD4, DNM1L, BACE2, ALG8, NUP133, PCNA, PRMT1, PMPCA, COMMD3-BMI1, UQCRFS1, HERC6, BICD2, PSME1, GGCT, MAGED1, NEDD8, NME4, TUBB4B, HNRNPA2B1, TMEM33, AFG3L2,
SNRPE, OXSM, CMTM6, COQ2, PUM2, MNAT1, BTN3A2, HAT1, UBA3, B2M, NNT, GTF2A2, SNX11, TMOD3, NLRP2B, TPX2, PLS1, VAT1, ZNF274, PAFAH1B3, FKBP3, RPN1, YTHDF2, DHX29, NELFB,
HSPA1A, CST3, CCT6A, ACTG1, TSPYL4, NDUFS3, GTF2H5, CPNE3, NEK7, TMEM38B, SUV39H1, LDHD, MYCBP, TRPC4AP, MRPS2, ASF1B, PGM1, SELL, MRPL23, NSMAF, HSD17B12, RDH11, HDAC1, DDX54, PRPF39,
RAI1, DMAC2, RASSF1, ANP32E, TOP2B, CDKN3, ATP13A2, ECD, GOLGA7, TMCO1, SHOC2, PLAC8, GRPEL1, BUD23, NIPSNAP2, PBK, MCM3, AKAP7, ATP5MC1, UBR7, TRIM6-TRIM34, ARL10, TEX10, CEP55, NDUFB1,
CCT3, SF3B5, TFB2M, RPS15, CHMP6, GLTP, POLR1A, URM1, TMED3, PGRMC1, RPS13, HACD2, CDC20, ACYP1, MAD2L1, PRPF4, GYS1, ZNF207, PSIP1, UQCC1, DENR, CPPED1, BCL7B, ARFIP2, FLOT2,
NARS2, TLK1, GCSH, KLF2, HEXIM1, PLEKHA4, SPDL1, SNRPF, LRIG1, PIK3C2A, PRC1, ARGLU1, HNRNPK, NDUFC1, ANKRD17, TBPL1, RFK, ARF4, ATP6V0E1, SULT2B1, LY6D, CD151, IMPA1, RPLP1, HSDL2,
OLA1, HNRNPAB, NUTF2, THOC7, HSPE1, SPG21, CAPN7, DOLK, MRPL17, ALG3, MRPL19, PRMT5, MELK, IDE, WDR82, TSPAN3, TDRD7, TASP1, BZW2, SUMF2, MED4, SLC35F2, ZAP70, ANXA5, PCCB,
FAM111A, EIF4E, DDX5, SDHB, CDCA4, ZNF185, NR2F2, TSPAN14, ATP5PF, PSRC1, SNRPB, CNIH1, FXN, SLC25A2, ASDURF, C1GALT1C1, MXRA7, RUVBL2, SLC19A2, RPL36AL, POLA2, MDH1, RPS4X, CLPB, DYNLRB1,
SRSF2, CLN5, TMX2, RPP30, PPP1CC, DIRAS3, SNRPD3, SSBP1, MKRN2, EIF1AY, CHEK2, C2CD5, IVL, PSMB5, MRPS30, SPTLC1, KPNA2, ARF5, UBE3C, TMPRSS11E, TSNAX, PCDHB16, MRPL33, PTGES3, MPV17,
KAT7, RPL30, MRPL42, HNRNPR, OXSR1, RALY, ECHS1, NCOA6, SNRNP25, NCBP2, SRPX, HSPA4L, BZW1, HSD17B11, BLCAP, NCK1, S100A11, SLC25A46, TRIM28, ZNF428, S100A2, MEMO1, GAPVD1, IFITM2, SRPRB,
BIRC5, TMSB4X, RPL27, RPS4Y1, PGAM4, TMEM258, SDHD, TYR, SPRR3, SNRPD2, FASTKD1, PEBP1, EMP3, CELF2, C2CD2, EGLN1, GRB2, EEF1A1, GNPDA1, MED24, SLC25A3, YTHDF3, MRPL16, IDH3A, RPRD2,
RBMS3, H3-3A, NUP93, RPL39L, EFNB2, RPL9, DERA, KRT6A, UBE2M, NIT2, TMEM168, AMFR, MORF4L2, PPIA, TOMM6, MARCHF7, SLC52A2, TIMM13, RPA3, HOXC6, COL4A2, ATP5MF, PSMD14, GALNT11, ICAM3,
SEC61B, ZZZ3, PIAS3, TM9SF1, CTSV, ABCF3, ATAD2B, RAD23B, UQCRC1, SRP9, NDUFS1, DYNLL1, XPO1, NAA15, PDHB, RSAD1, DDX46, DDX10, UBE2K, DSN1, VRK1, HMG20B, REPS1, RBM23, ATP5F1A,
ABITRAM, POLE3, SEC23A, CAVIN2, NHERF1, H2AZ1, ATP5PD, PTMA, EMID1, NAP1L4, SPINK5, DNAJB1, PSMB7, USP19, ECHDC1, ARPC5, RPS10, ARMCX5, HABP4, RPS18, ANAPC1, RWDD1, CSE1L, PEX3, ADIPOR2,
DTYMK, LIN7C, SBNO1, DDX42, COQ3, ARF1, HJURP, COX17, MAP7, SPCS1, PXMP4, NUP98, NUP58, BLVRA, MBIP, CDC123, LYSET, NEK4, SNX24, GGH, ILK, TIMM9, RPS19, DNAJC9, COX5B,
DSG2, NENF, RPL23A, ATG9A, ASAH1, RPS29, SUCLG2, MRFAP1L1, TNFAIP3, ING1, ETNK1, DDB1, BAZ2B, TMEM11, LRBA, TRIP6, EMC8, CRTAP, NDUFB3, YWHAB, RPL41, CMC2, KDM5D, PLIN3, RABIF,
THYN1, INTS13, GSTP1, ITCH, UNC119, RPS26, ERAL1, TVP23B, ADGRE5, SORBS3, PYGL, CHCHD3, CHL1, SEPTIN7, CCT7, ECI2, COX6A1, CLPX, SEC61G, NIP7, NDUFAF3, TDG, DBF4, FBXW2, YME1L1,
CALM1, RETREG3, TMEM185B, SPPL2A, OSTF1, PROS1, TSPAN6, PLCB3, BTBD1, RPL32, NAT10, S100B, TEX30, ZNF143, NHP2, PIP4K2A, BRD3, SEC23IP, SRRM1, TMOD1, LAMC1, FSTL3, NDUFB6, PRNP, PHB1,
SF3A2, MTCH2, SEC11A, SLC25A5, GSTM5, EVL, DDX39A, ALDH18A1, SERPINB4, SLC26A2, RPS3A, RACGAP1, MDN1, LAPTM4B, ANAPC5, ARHGAP10, CCNG1, EAPP, SUOX, STX10, HNRNPUL1, TRIP12, RPS27, MICALL1, PPP2R2A,
B4GAT1, ATP1B1, SACS, PPP2CA, EIF6, SDHAF3, SEC13, PRDX1, TRIM44, ZNF226, MLANA, RHOA, NUCKS1, NELFA, ZNF592, PITRM1, CDCA3, ATP1A4, KIF1B, ACTR6, SKIC8, SRFBP1, CRY1, UBXN8, TEFM,
TFDP1, RBBP4, COMMD1, TUBA1C, SELENOT, PIK3R4, TMX1, REST, SMC5, PGC, GOLPH3, AGPAT5, PPP1CA, RPL7A, TOMM22, DPF2, LRRC20, POLR2L, LSM4, NPM1, HNRNPU, EIF4A3, P2RY2, RPS27L, POLR2K,
LAMA2, NUSAP1, TNFRSF10C, DDX3Y, S100A10, TMPO, KANSL1, ZNF189, EFHD2, RALB, CEP350, APH1B, ARHGAP19, TOMM20, PRDX5, CLIP4, RHEB, ATF5, DCBLD2, SF3B3, ATAD3A, RPL13A, XPO6, PLK1, PTBP1,
ALDH9A1, ZNF106, PURA, COX7A2, ADH5, VTA1, YKT6, BCLAF1, TEX264, TFAM, ELAC2, DARS1, MGST3, CDK6, TIMM8B, SERPINE2, STK11, KDM1A, YWHAQ, P4HA2, DDB2, NCAPD3, GLRX5, ATP5F1E, TRIM32,
TXNDC9, CDC23, SOD1, LRRC59, PI3, BSPRY, CLNS1A, NEK2, ARL8B, MUL1, KDM2A, DHX15, CNOT7, SLC16A4, HNRNPDL, MIS18A, ITM2A, ITGAE, TAX1BP1, GPN1, SNUPN, SF3A1, SKP1, PRPS2, WFDC2,
ORMDL2, SMARCE1, TDP1, SH3BP1, CTNNBL1, COX8A, SIX1, UBE2V2, TSEN34, TSLIG3A, UQCRH, PPP6C, PCBD1, SNX5, RHOT1, UGCG, PSPC1, SLC37A4, RPLP0, VGLL4, LOC124906748, IL6ST, HMGB1, CAPNS1, PPP2R1A,
NAV3, SFPQ, ADAM10, COBL, DAZAP1, HELZ, COX6C, RAB4A, PTBP3, SOAT1, SEC61A2, TM9SF2, VPS35, SSB, TTK, ARPC5L, FAM216A, APPL1, CENPN, MAP3K1, AP5M1, AKAP10, POLR3K, ADGRA3, RPS23,
POMK, DYNC1LI1, ATP6V1G1, HMGB3, ZWILCH, XRCC5, LAMP5, NAAA, AKR7A2, LARP4, FBXL5, SIGMAR1, SELENOF, CYFIP1, RNPS1, SET, F2RL1, PAXIP1, DPY19L4, TRIAP1, RPP25, EI24, COMMD8, CACYBP, COX6B1,
PPA2, IPO7, FUCA1, IMPDH1, PSMB3, TJP2, NPY, USF2, ANGPTL7, LIMA1, RALGAPB, RAB11FIP5, ATP5F1D, PXMP2, RNASE4, HSPD1, SLC46A3, HMGCS1, COL4A1, TMPRSS11D, PIGT, POLDIP2, NUDT9, SUPT16H, INPP1,
RPS11, ATP5F1C, TRMT11, DHCR7, CAPN2, EPN1, SRSF7, SHQ1, NCAPH, CCL19, EIF4H, PRKCH, SETD3, UBC, ZDHHC18, DCPH1, MSN, PJA2, AP1S2, CDC6, CLCN5, H2AC25, MTDH, TSPO, DYNC1H1,
SPAG5, YARS2, URB2, ID2, NT5C, CHCHD7, SRP54, ANKRD28, MTUS1, RBM28, ZNF761, GNL3, RDX, COXFA4, GMFB, RPL39, RAB5B, FAM222B, RBP1, NOC3L, APOBEC3C, CPVL, DECR1, PRKAR1A, NOAZFP,
CDK2AP1, HMMR, PIP4K2B, NUP205, GNAI2, MRPL58, VDAC1, NOLC1, SMAGP, TECR, PROCR, ADAMTS1, BUB3, CCL21, WDR43, DNTTIP2, DLAT, RPH3AL, OPA3, SLC38A6, MBNL1, XPA, RPAP3, DHRS7, GNG12,
PPP2R3C, SELENOW, TMEM255A, RPH3A, DNAJC24, TIMP1, MED23, POP5, NOL8, COASY, DAG1, TM9SF3, TUBA1B, DDIT4, UBB, CCDC47, CAPZA2, MPZL2, WSB2, PSMA3, AHSA1
